# Periplocymarin

Organism: Homo sapiens
Source: Enrichr library LINCS L1000 Chem Pert Consensus Sigs
Set type: genes differentially expressed after treatment with a drug or compound
Resource: https://maayanlab.cloud/sigcom-lincs/#/Download

Up-regulated or higher (246):
ACSL3, ADAM10, ADAM9, ADAMTS1, ADM, AFF4, AKAP8L, ALCAM, ALDH1A3, AMD1, AMOTL2, ANKHD1, ANXA3, APOLD1, AREG, ARHGAP29, ARID4B, ARPP19, ASXL1, ATF3, ATP1B3, ATP2B1, ATP6V1G1, B4GALT1, BACH1,
BMP2, BRD4, BTG3, CAVIN2, CBLL1, CCL20, CCN1, CCN2, CCND1, CCNL1, CD55, CD9, CDKN1A, CELF2, CLEC11A, CLEC2B, CLIC5, COL11A1, COMP, COX17, CPM, CRISPLD2, CRY1, CSGALNACT2, CST6,
CTDSP2, CTNNAL1, CTTN, CXADR, CXCL1, CXCL2, CXCL3, CXCL8, CYBRD1, CYP1A1, CYP1B1, DDIT3, DLC1, DNMBP, DUSP1, DUSP14, DUSP6, EDN1, EFEMP1, EFNA1, EFNB2, EGR1, EIF1, EIF1AY, EMP1,
EMP3, ENPP2, EPHA2, ERBIN, EREG, ETS2, EZR, F2RL1, F3, FBN2, FBXO11, FCN1, FGF9, FKBP14, FNDC3B, FOS, FOSB, FOSL1, FOSL2, GABARAPL1, GABPB1, GADD45A, GADD45B, GATA6, GEM,
GLS, GNAS, GPRC5A, GSTM3, GSTP1, GTPBP4, HBEGF, HIPK3, HMGB2, HMGCS1, HSF2, IER2, IER3, IGF2BP3, IKZF5, IL1A, IL6, IL6ST, JMJD1C, JUN, JUNB, JUND, KDM6B, KLF10, KLF4,
KLF6, KLF9, KLK10, KLK11, LAMTOR3, LDLR, LIF, LRRC15, MAFF, MAP1LC3B, MAP7D1, MCL1, MOB4, MT1E, MT1G, MTF2, NDEL1, NDRG1, NEDD9, NFAT5, NFKBIA, NKX2-1, NMT2, NPC1, NR4A1,
NR4A3, NRG1, NUP58, NXN, PAWR, PCK1, PELI2, PGC, PIK3C2A, PLAUR, PLOD2, PMAIP1, PMEPA1, PNISR, POLR1D, POLR2L, PPP1R15A, PRDX1, PRMT1, PSTPIP2, PTBP2, PTGS2, PTP4A1, RAB11FIP1, RAB7A,
RABGGTB, RBM15, RELB, RGCC, RGS2, RIT1, RLF, RP2, RRP12, RYBP, SAT1, SCD5, SERPINB2, SERPINB7, SERPINB8, SERPING1, SETD2, SFTPB, SIK1, SINHCAF, SLC19A2, SLC31A2, SLC35F2, SLC35F5, SLC7A11,
SLIT2, SMAD3, SNAPC1, SNRPB, SPAG9, SPRY1, SRSF10, SRSF11, SST, STAM, STOM, SWAP70, TERF2IP, TGFBR2, THBS1, TIPARP, TLK2, TM9SF3, TMEM123, TNFAIP3, TNFRSF10B, TNFRSF12A, TPM4, TPSB2, TSC22D2,
TUFT1, TXNIP, TXNL4B, U2AF2, UBE2E1, UFM1, UPP1, USP47, USP7, VEGFA, WDR33, WEE1, WSB1, YAP1, YRDC, YTHDC1, ZFP36, ZMYM5, ZNF226, ZNF432, ZNF586

Down-regulated or lower (243):
NHERF1 LYZ CRYAB SCG3 CBR1 SET EHHADH C1QA CEP68 UCHL1 PRUNE2 TXNDC9 CDK5 ZNF32 MAP2K6 SLF2 SNX10 ZBED8 TPBG C2CD5 CCNF NES TBC1D16 FTO PAN2
IFRD2 PMS1 ANKMY2 ASB13 EIF5 CBS TMEM14A MAF TUBG1 DPYSL2 MAOB HPGD NCALD VASH1 TUBB2A EHD3 RAB29 SLC24A1 CDKN2C NDRG2 CP ALOX5 EGLN3 TRIB2 LY75
RIDA GEMIN6 TRIM14 THAP11 B3GALNT1 PDE6D ADGRG2 CBR3 RNASE6 HSD17B2 COL6A1 CNN1 PURA THYN1 AKR1C1 PTPRN2 CBX5 ARB2A SLC37A4 FUT8 STARD7 POLR2I RDH14 DCLK1 CADPS2
F8 TSLIG3A SETD6 HTATIP2 CLDN10 LGALS3BP TRIM9 CALML3 HSPH1 ASTN2 NR2F6 NPTXR PAAF1 DIXDC1 RRS1 SLC25A46 ATP2A2 NMRK1 TDO2 ATMIN ANXA4 AQP3 ATP1A2 ZIC1 TPK1
TSPAN12 LYPD3 OLFM1 HADH TFPI DENND1B GALNT12 HSPA1A LCMT2 PCYOX1L AKR1B10 PPP1R3C SEMA5A FBXO9 C1RL RAP2A UCP2 SLC2A5 STEAP3 DDIT4 TRAK2 MINPP1 PRIM1 ALDH5A1 CGRRF1
AZGP1 SLC1A1 DNAJC12 CRYBG1 POGLUT2 SLC35E2B TMT1A KRT15 ACD A2M AKR1C3 SYNM PRKCA CYP3A5 SPATA20 CRABP2 AKR1C2 UBL4A WFS1 DPP4 SUOX TRMT1L IDH1 PIP CXCL12
RNF128 WNT5A RXYLT1 JCHAIN ROBO1 MSANTD2 MS4A4A RNASET2 PDZK1IP1 CANT1 BZW2 POP5 TRIM29 JADE2 MSH2 SORBS1 PCOLCE ATP2A3 MSRB1 SMAP1 HSPA6 HMGCS2 RARRES1 ADD3 PFKP
FAR2 SYT1 MAT2A DNMT3B GAREM1 SALL2 TBC1D31 TSEN2 CYBC1 CPE PRPSAP1 FCGBP FBP1 CHGB OAS1 UGP2 PIP4K2B C1QB NPY1R CEBPA DNAJB1 ACTA2 ZBTB20 GPX2 SULT1C2
PTN EHMT2 SIRT5 TCN1 B4GAT1 LPCAT4 SLC24A3 POLG2 NOL3 SEZ6L2 LIPA CX3CR1 GAS1 LDAH APEX1 SCGN ASXL2 PIR PSCA TSPAN8 NQO1 GATM UGT2B28 ZNF706 ALG6
AMZ2 HSPA8 NREP TFF1 MAGEA3 DPYSL3 CRISP3 PWP1 CD200 WASHC3 INTS3 MGP BHLHE41 ACTG2 ZCCHC24 NLGN4X AKR1B1 ABHD2
